Organism: Homo sapiens
Source: Harmonizome dataset Tahoe Therapeutics Tahoe 100M Perturbation Atlas
Set type: drug perturbation
Association: gene-drug perturbation associations by differential expression of gene following drug perturbation
Measurement: gene expression by RNA-seq

Increased expression (100):
SERPINA1, HSP90AB1, HSP90AA1, APOB, C3, ARHGAP9, RPS12, DCBLD2, NRIP1, ITCH, PLCB1, JMJD1C, SVIL, PAWR, CFB, ITGAV, VCL, MRTFA, EML4, PSME4, DLC1, GPAM, PRAG1, FNDC3B, IGFBP1,
LCOR, ZEB1, SORL1, KMT2C, MT2A, CRY1, PCBP2, SRSF11, CPE, TF, CCL20, FOXO1, WDR43, EIF3A, UACA, OSBPL10, ACSL3, ANKRD11, PDIA3, AHR, RBM39, CAMK2N1, NUP58, ZFAND3, PRRC2C,
ABCA1, FOXP1, MYO6, RTN4, SPATS2L, YAP1, SRRM1, AFDN, GPBP1, KTN1, TOMM20, RPS7, SERBP1, TMEM41B, ANKRD12, MAPK8, PTPN12, SERINC1, KIF5B, FERMT1, RPL9, ATP1B1, HSPD1, CHD1, GDI2,
ITPR2, SH3RF1, TBL1XR1, PPP1R9A, SON, NFAT5, TMEM87A, YTHDC1, FNBP1L, PRPF40A, DIAPH1, ITGB5, CCNY, GCC2, TCF12, DSTN, FARP1, TMF1, AKAP9, NFE2L1, UBE2E3, SPRED2, RABGEF1, TXNRD1, ARPP19

Decreased expression (100):
SERPINE1, AKAP12, ERRFI1, GAPDH, GPC6, IGF2, EXT1, ASPH, PEG3, FN1, GBE1, APOA2, H1-0, RERE, GMDS, SAMD4A, HSPA5, CHST15, EPAS1, CP, ATXN1, NPAS2, ACTG1, MARCKS, TM4SF1,
AHNAK, RNF213, PDLIM5, KIAA1217, ACSL4, SDC4, TPT1, PLOD2, LOC112694756, AGAP1, RPL35A, UGP2, INTS6, ZBTB20, GNAS, NDRG1, TNS3, ATP10A, PRELID2, GK, ZNF638, RPS19, RPL34, PTPRK, UBC,
IRF2BP2, PTTG1IP, EIF4G3, MAGI2, HPCAL1, LRRTM4, FMNL2, ZHX2, RIGI, SMAD3, RPLP1, SLC2A3, RALGAPA2, PHF3, NEDD4L, GPC3, TAS2R14, HNRNPA2B1, RPL11, CANX, FUS, SPTAN1, KDM4B, ERO1A, SLC9A1,
DDX5, LRMDA, TIMP2, RALY, ZMYND8, SLC38A2, BHLHE40, ITGA1, ATF7IP2, PLXDC2, RPS21, SLF2, RPS5, P4HA1, RPS24, UGDH, SCD, COL7A1, A1CF, FBF1, HOOK2, IQSEC1, HMGA1, PLEC, STK39

Set: Trifluridine_HepG2/C3A
Trifluridine perturbation in HepG2/C3A cell line (Tahoe Therapeutics)
